# Glasdegib_NCI-H2347

Organism: Homo sapiens
Source: Harmonizome dataset Tahoe Therapeutics Tahoe 100M Perturbation Atlas
Set type: drug perturbation
Association: gene-drug perturbation associations by differential expression of gene following drug perturbation
Measurement: gene expression by RNA-seq

Glasdegib perturbation in NCI-H2347 cell line (Tahoe Therapeutics)

Increased expression (100):
- HSP90B1 (heat shock protein 90 beta family member 1)
- FN1 (fibronectin 1)
- HSP90AB1 (heat shock protein 90 alpha family class B member 1)
- NPM1 (nucleophosmin 1)
- HSP90AA1 (heat shock protein 90 alpha family class A member 1)
- NAMPT (nicotinamide phosphoribosyltransferase)
- ASPH (aspartate beta-hydroxylase)
- HSPA5 (heat shock protein family A (Hsp70) member 5)
- FNDC3B (fibronectin type III domain containing 3B)
- TRIO (trio Rho guanine nucleotide exchange factor)
- MYL6 (myosin light chain 6)
- CTNNB1 (catenin beta 1)
- HNRNPA2B1 (heterogeneous nuclear ribonucleoprotein A2/B1)
- MYH9 (myosin heavy chain 9)
- CALM2 (calmodulin 2)
- PRRC2C (proline rich coiled-coil 2C)
- MSN (moesin)
- HNRNPA1 (heterogeneous nuclear ribonucleoprotein A1)
- NAV2 (neuron navigator 2)
- MAL2 (mal, T cell differentiation protein 2)
- SET (SET nuclear proto-oncogene)
- UPP1 (uridine phosphorylase 1)
- SQSTM1 (sequestosome 1)
- NAP1L1 (nucleosome assembly protein 1 like 1)
- B4GALT5 (beta-1,4-galactosyltransferase 5)
- DSPP (dentin sialophosphoprotein)
- MATR3 (matrin 3)
- DNAJC5 (DnaJ heat shock protein family (Hsp40) member C5)
- RPS6 (ribosomal protein S6)
- RPS12 (ribosomal protein S12)
- HNRNPDL (heterogeneous nuclear ribonucleoprotein D like)
- RNF145 (ring finger protein 145)
- NCKAP1 (NCK associated protein 1)
- HNRNPH1 (heterogeneous nuclear ribonucleoprotein H1)
- TOP2A (DNA topoisomerase II alpha)
- HSPA8 (heat shock protein family A (Hsp70) member 8)
- TPM3 (tropomyosin 3)
- CCNL1 (cyclin L1)
- ELL2 (elongation factor for RNA polymerase II 2)
- NDRG1 (N-myc downstream regulated 1)
- RPS3 (ribosomal protein S3)
- RPL11 (ribosomal protein L11)
- NUCKS1 (nuclear casein kinase and cyclin dependent kinase substrate 1)
- CTNNA1 (catenin alpha 1)
- GOLGA4 (golgin A4)
- ERRFI1 (ERBB receptor feedback inhibitor 1)
- HSPD1 (heat shock protein family D (Hsp60) member 1)
- BZW1 (basic leucine zipper and W2 domains 1)
- TBL1XR1 (TBL1X/Y related 1)
- TAF1D (TATA-box binding protein associated factor, RNA polymerase I subunit D)
- UBA6 (ubiquitin like modifier activating enzyme 6)
- SEPTIN7 (septin 7)
- LUC7L3 (LUC7 like 3 pre-mRNA splicing factor)
- RPL23 (ribosomal protein L23)
- EIF3A (eukaryotic translation initiation factor 3 subunit A)
- TNPO1 (transportin 1)
- RPL9 (ribosomal protein L9)
- MIER1 (MIER1 transcriptional regulator)
- TFG (trafficking from ER to golgi regulator)
- DTNA (dystrobrevin alpha)
- OGA (O-GlcNAcase)
- GARS1 (glycyl-tRNA synthetase 1)
- DIAPH1 (diaphanous related formin 1)
- DHX15 (DEAH-box helicase 15)
- ANXA5 (annexin A5)
- TXNRD1 (thioredoxin reductase 1)
- PLEC (plectin)
- SMG7 (SMG7 nonsense mediated mRNA decay factor)
- AHNAK (AHNAK nucleoprotein)
- TOP1 (DNA topoisomerase I)
- KTN1 (kinectin 1)
- RPL5 (ribosomal protein L5)
- BHLHE40 (basic helix-loop-helix family member e40)
- TMSB4X (thymosin beta 4 X-linked)
- DSCAM (DS cell adhesion molecule)
- GRB10 (growth factor receptor bound protein 10)
- DHX9 (DExH-box helicase 9)
- ATP2C1 (ATPase secretory pathway Ca2+ transporting 1)
- RPS17 (ribosomal protein S17)
- CD47 (CD47 molecule)
- EIF3E (eukaryotic translation initiation factor 3 subunit E)
- LRRFIP2 (LRR binding FLII interacting protein 2)
- RACK1 (receptor for activated C kinase 1)
- RPL7 (ribosomal protein L7)
- SLMAP (sarcolemma associated protein)
- HIF1A (hypoxia inducible factor 1 subunit alpha)
- RPL17-C18orf32 (RPL17-C18orf32 readthrough)
- ELF3 (E74 like ETS transcription factor 3)
- DCBLD2 (discoidin, CUB and LCCL domain containing 2)
- RAD23B (RAD23 nucleotide excision repair protein B)
- RPL14 (ribosomal protein L14)
- FXR1 (FMR1 autosomal homolog 1)
- HNRNPM (heterogeneous nuclear ribonucleoprotein M)
- RPL37A (ribosomal protein L37a)
- FHIT (fragile histidine triad diadenosine triphosphatase)
- RPS3A (ribosomal protein S3A)
- USP9X (ubiquitin specific peptidase 9 X-linked)
- ARRDC3 (arrestin domain containing 3)
- IRF6 (interferon regulatory factor 6)
- HDGF (heparin binding growth factor)

Decreased expression (100):
- GAPDH (glyceraldehyde-3-phosphate dehydrogenase)
- FTL (ferritin light chain)
- IGFBP3 (insulin like growth factor binding protein 3)
- TMSB10 (thymosin beta 10)
- ACTG1 (actin gamma 1)
- TSC22D2 (TSC22 domain family member 2)
- LIMCH1 (LIM and calponin homology domains 1)
- ZSWIM6 (zinc finger SWIM-type containing 6)
- ITGA2 (integrin subunit alpha 2)
- ABL2 (ABL proto-oncogene 2, non-receptor tyrosine kinase)
- HMGA1 (high mobility group AT-hook 1)
- PARP14 (poly(ADP-ribose) polymerase family member 14)
- LOC112694756 (uncharaterized LOC112694756)
- PDLIM5 (PDZ and LIM domain 5)
- EFNA5 (ephrin A5)
- RAB7A (RAB7A, member RAS oncogene family)
- RPL35A (ribosomal protein L35a)
- ERBIN (erbb2 interacting protein)
- IFI16 (interferon gamma inducible protein 16)
- RASAL2 (RAS protein activator like 2)
- EXT1 (exostosin glycosyltransferase 1)
- ARIH1 (ariadne RBR E3 ubiquitin protein ligase 1)
- FBXO32 (F-box protein 32)
- IFITM3 (interferon induced transmembrane protein 3)
- LMO7 (LIM domain 7)
- BLZF1 (basic leucine zipper nuclear factor 1)
- TXNIP (thioredoxin interacting protein)
- IFITM1 (interferon induced transmembrane protein 1)
- MYO1E (myosin IE)
- HLA-A (major histocompatibility complex, class I, A)
- RALGPS2 (Ral GEF with PH domain and SH3 binding motif 2)
- MAML2 (mastermind like transcriptional coactivator 2)
- DSG2 (desmoglein 2)
- VCL (vinculin)
- SOX4 (SRY-box transcription factor 4)
- ARHGAP20 (Rho GTPase activating protein 20)
- SMURF2 (SMAD specific E3 ubiquitin protein ligase 2)
- ARF1 (ARF GTPase 1)
- EGR1 (early growth response 1)
- PALLD (palladin, cytoskeletal associated protein)
- UBC (ubiquitin C)
- MX2 (MX dynamin like GTPase 2)
- TPI1 (triosephosphate isomerase 1)
- IFI27 (interferon alpha inducible protein 27)
- ARHGAP29 (Rho GTPase activating protein 29)
- SAMD4A (sterile alpha motif domain containing 4A)
- GNAS (GNAS complex locus)
- HSPB1 (heat shock protein family B (small) member 1)
- IFI6 (interferon alpha inducible protein 6)
- FNIP1 (folliculin interacting protein 1)
- CRABP2 (cellular retinoic acid binding protein 2)
- MAP3K13 (mitogen-activated protein kinase kinase kinase 13)
- INPP4B (inositol polyphosphate-4-phosphatase type II B)
- FBXL2 (F-box and leucine rich repeat protein 2)
- MX1 (MX dynamin like GTPase 1)
- PPDPF (pancreatic progenitor cell differentiation and proliferation factor)
- ACBD3 (acyl-CoA binding domain containing 3)
- P4HB (prolyl 4-hydroxylase subunit beta)
- CASK (calcium/calmodulin dependent serine protein kinase)
- MCU (mitochondrial calcium uniporter)
- ANKIB1 (ankyrin repeat and IBR domain containing 1)
- KDM5B (lysine demethylase 5B)
- PLSCR1 (phospholipid scramblase 1)
- CLDN4 (claudin 4)
- BASP1 (brain abundant membrane attached signal protein 1)
- NR3C2 (nuclear receptor subfamily 3 group C member 2)
- COPB1 (coat protein complex I subunit beta 1)
- CD2AP (CD2 associated protein)
- EGFR (epidermal growth factor receptor)
- FBXO11 (F-box protein 11)
- PPP1R13B (protein phosphatase 1 regulatory subunit 13B)
- EDIL3 (EGF like and discoidin domains 3)
- EIF2AK2 (eukaryotic translation initiation factor 2 alpha kinase 2)
- KLHL24 (kelch like family member 24)
- LAP3 (leucine aminopeptidase 3)
- RPL8 (ribosomal protein L8)
- FBXO34 (F-box protein 34)
- LCORL (ligand dependent nuclear receptor corepressor like)
- RRBP1 (ribosome binding protein 1)
- AP3B1 (adaptor related protein complex 3 subunit beta 1)
- ATOSA (atos homolog A)
- RAB11FIP1 (RAB11 family interacting protein 1)
- ARL6IP1 (ARL6 interacting reticulophagy regulator 1)
- GOLGB1 (golgin B1)
- GRAMD2B (GRAM domain containing 2B)
- COPB2 (coat protein complex I subunit beta 2)
- STRN3 (striatin 3)
- DDX60 (DExD/H-box helicase 60)
- NRP1 (neuropilin 1)
- UBE2H (ubiquitin conjugating enzyme E2 H)
- FRMD5 (FERM domain containing 5)
- OSMR (oncostatin M receptor)
- MON2 (MON2 regulator of endosome-to-Golgi trafficking)
- JMJD1C (jumonji domain containing 1C)
- LY6E (lymphocyte antigen 6 family member E)
- TPM4 (tropomyosin 4)
- TANC2 (tetratricopeptide repeat, ankyrin repeat and coiled-coil containing 2)
- DLC1 (DLC1 Rho GTPase activating protein)
- SH3RF1 (SH3 domain containing ring finger 1)
- FTH1 (ferritin heavy chain 1)
